Organism: Homo sapiens
Source: Harmonizome dataset Carcinogenome Chemical Perturbation Carcinogenicity Signatures
Set type: small molecule perturbation
Association: gene-small molecule perturbation associations by differential expression of gene following small molecule perturbation
Measurement: gene expression by L1000 assay

Increased expression (16):
- PRR15L (proline rich 15 like)
- TIMP2 (TIMP metallopeptidase inhibitor 2)
- RPP38 (ribonuclease P/MRP subunit p38)
- MLLT11 (MLLT11 transcription factor 7 cofactor)
- NR1H2 (nuclear receptor subfamily 1 group H member 2)
- P4HTM (prolyl 4-hydroxylase, transmembrane)
- CCL2 (C-C motif chemokine ligand 2)
- CHMP6 (charged multivesicular body protein 6)
- NPDC1 (neural proliferation, differentiation and control 1)
- LPAR2 (lysophosphatidic acid receptor 2)
- KDM5A (lysine demethylase 5A)
- HSPA1A (heat shock protein family A (Hsp70) member 1A)
- TIAM1 (TIAM Rac1 associated GEF 1)
- GTPBP6 (GTP binding protein 6)
- CHN1 (chimerin 1)
- LOC122526780 (uncharacterized LOC122526780)

Decreased expression (24):
NGRN CD320 DNM1L ISOC1 CASP7 SLC7A5 HERPUD1 ITFG1 ADI1 LDHD OXA1L CHMP4B CAB39 CCNB2 ICAM3 MAP4K4 EIF5 FASTKD5 GNAS FABP5 CRELD2 MAP7 CXCL2 PDLIM1

Gene list: CRCGN012_HEPG2_24H:P16
erythrosine 5.0 um perturbation at 24 h in HEPG2 (Carcinogenome)
